Set: VAV1
Species: Homo sapiens
Database: Harmonizome dataset CM4AI KOLF21J CRISPRi Gene Perturbation Atlas
Description: vav 1 guanine nucleotide exchange factor. This gene is a member of the VAV gene family. The VAV proteins are guanine nucleotide exchange factors (GEFs) for Rho family GTPases that activate pathways leading to actin cytoskeletal rearrangements and transcriptional alterations. The encoded protein is important in hematopoiesis, playing a role in T-cell and B-cell development and activation. The encoded protein has been identified as the specific binding partner of Nef proteins from HIV-1. Coexpression and binding of these partners initiates profound morphological changes, cytoskeletal rearrangements and the JNK/SAPK signaling cascade, leading to increased levels of viral transcription and replication. Alternatively spliced transcript variants encoding multiple isoforms have been observed for this gene. [provided by RefSeq, Apr 2012] (NCBI Entrez Gene Database, 7409)
Set type: gene perturbation
Association: gene-gene perturbation associations by differential expression of gene A following perturbation of gene B
Measurement: gene expression by RNA-seq

Increased expression (200):
EBI3, PGBDF, SLC4A9, DDN, SIRPB2, GJA10, FETUB, ASB17, ADH1B, TMEM151A, DNASE1L2, TXLNB, DNAJC5G, TREM2, CDH5, FAM180A, NPM3, ALOX15, CD1D, LYZL6, C12orf71, HMX1, MAS1, TNFSF4, EVPL,
IL18R1, STAP1, OR6J1, CCDC83, GALR2, TRPC5OS, RGPD4, PRSS36, LRRIQ4, S100A1, PNOC, IDUA, TREML1, PRG4, SRMS, HLX, COX4I2, ROPN1L, OR6F1, RDH8, GPR37L1, OSTN, HNF1A, ASIC4, LRRC73,
RAB6D, CCDC187, LRTM3, SCPPPQ1, LOC124903372, INSYN1, CIBAR2, SEPTIN12, ODAPH, CATSPERZ, UTS2, CDKN2A, OASL, PCDHA3, PCDHA2, IL12RB1, OR5H6, SLC22A10, COL19A1, OR5P3, MAP1LC3C, BRD10, EXOC3L4, C1QTNF9, CFAP45,
MIA, NHLRC4, LRIT3, GOLGA6L2, AKR1D1, LOC128125816, G6PC2, CPA2, BAHCC1, THBD, ZCCHC12, PRDM9, OR4D10, CSF3R, PRAM1, EPGN, PRRX1, BCL2L15, DEFB135, KLK7, C2CD4B, MRLN, CBX8, SPINK9, HUS1B,
GPR61, WDR44, ANKRD63, ESYT1, ADGRA1, SYNE3, POF1B, CEBPE, OPRK1, CHRM4, TSPAN19, AMDHD1, NPY2R, DRC1, CD22, SPATA31E1, LY6G6C, OR6B1, TAS2R46, PLA2G1B, OPN1LW, LKAAEAR1, ICAM2, UNC13C, ADAM18,
FAM151A, OR14A2, ANKRD55, TBPL2, PRSS38, SNTN, ANKRD2, CDH17, SERPINB7, CLCNKB, PTPN7, WLS, EIF3G, CRYGD, HNRNPM, PLEKHJ1, EOLA1, PSMD12, UNC45A, KDM4B, PCYOX1, TMEM37, GATAD1, CFAP57, TCTN2,
AFTPH, ZMYND15, HOOK1, TMC8, PRELID3A, SCEL, RRH, GABRR1, PGAM1, DCAF16, GAPDH, SSBP1, MX2, KLF10, PDGFB, PCDHB14, IPO5, PTPRU, PWWP2A, PPP1R37, CD163L1, SOCS5, L3HYPDH, ASMT, MPPED2,
GNAZ, INTS14, PCID2, VRK2, LYRM2, UBE2L5, LOC112694756, PMP22, YIF1A, SVIL, ANKRD36, CCDC25, GNAS, YIPF4, GPC1, AK3, DNAJB5, PKIG, TRIM5, BAK1, CHCHD7, TRAF7, ZKSCAN8, SYT2, ZNF136

Decreased expression (125):
ANXA1, BTLA, KREMEN2, LRRTM2, CCDC152, WDR87, HHAT, PDE6A, MR1, ALK, BTNL9, IZUMO4, ZNF823, SYCE3, TAS2R19, TNS2, SYTL3, NLRP6, OR2H2, PPP1R3C, TSKS, FXYD2, PRSS21, NGDN, ADH4,
RHBG, INPP4B, IL6ST-DT, FMO3, CCER2, SLC7A14, NECTIN4, INSL6, MATCAP2, LOC124903233, HLA-DMB, CEND1, MAP1A, SPMIP8, PHLDA2, MORN5, TMEM196, IL19, PRB4, TMIE, IRF5, LIX1, BEST2, PRDM7, CMKLR1,
CHRNA6, ARMC9, DRICH1, RBM20, UPK2, CCDC51, ZUP1, PHTF1, NFKBIE, P2RY11, EXT2, CDK14, TRIM3, CEMIP, APOL2, COLGALT2, RALGPS2, SAXO4, NCKAP5, AADAT, PMS1, HPD, SLC45A1, RAB3C, ELAVL3,
ADAMTS4, AK7, COG7, ADNP, PRKACB, UBXN11, ZNF385D, FBXL17, SYNGR1, QTRT2, SDHAF4, SLC25A28, KRCC1, ANKRD31, MEIS1, DNAH6, MMD, ERRFI1, THOC5, PRKAA1, TWF2, ADGRV1, THRA, CD38, GPR87,
SPATA18, SKIDA1, TNFRSF10D, PRKRA, GSTO2, RABL3, RICTOR, NFKB1, LARP1, SNCG, CNTNAP5, MACC1, KCNH7, MORN1, MBNL1, PSMB9, C20orf203, CD7, SAMD15, PKD1L3, PROK2, CHRNA4, WASF3, NIPSNAP1, DOLPP1
